Organism: Homo sapiens
Source: Enrichr library LINCS L1000 Chem Pert
Set type: genes differentially expressed after treatment with a drug or compound
Resource: https://clue.io/

Up-regulated or higher (54):
FLJ42627, ALOX5AP, ABI2, BTBD7, CEP76, PRCP, GHR, CNPPD1, HNRNPA3, PKP3, PWP1, CYP39A1, CPD, C11orf71, AASS, PHKA1, NKAPD1, XRCC4, ADH5, PUDP, TCP11L1, CHMP1B, MTMR1, CPLX2, CBLL1,
XK, HTR3A, CFH, SMYD3, CBX3, RNF167, CFAP68, CCDC144A, ANK1, ERAL1, PLCE1, CUL4B, PLS1, ZC3H7B, ASPN, C5, SIRT3, ADCYAP1, ST6GAL1, PRSS3, TLCD3A, GRN, PKIG, ACVR1, PAX4,
JPT2, CHRM3, HEXIM1, NOP14-AS1

Down-regulated or lower (66):
- ABHD2 (abhydrolase domain containing 2, acylglycerol lipase)
- ACAA1 (acetyl-CoA acyltransferase 1)
- ACSBG1 (acyl-CoA synthetase bubblegum family member 1)
- AGL (amylo-alpha-1,6-glucosidase and 4-alpha-glucanotransferase)
- ANXA11 (annexin A11)
- APBA1 (amyloid beta precursor protein binding family A member 1)
- ARFIP1 (ARF interacting protein 1)
- ARHGAP25 (Rho GTPase activating protein 25)
- ASB1 (ankyrin repeat and SOCS box containing 1)
- BABAM2 (BRISC and BRCA1 A complex member 2)
- BCL7A (BAF chromatin remodeling complex subunit BCL7A)
- BMP10 (bone morphogenetic protein 10)
- C10orf95 (chromosome 10 open reading frame 95)
- C1orf35 (chromosome 1 open reading frame 35)
- C6orf62 (chromosome 6 open reading frame 62)
- CAPRIN2 (caprin family member 2)
- CDK10 (cyclin dependent kinase 10)
- CEP135 (centrosomal protein 135)
- CGREF1 (cell growth regulator with EF-hand domain 1)
- CLPP (caseinolytic mitochondrial matrix peptidase proteolytic subunit)
- CLPTM1 (CLPTM1 regulator of GABA type A receptor forward trafficking)
- CORO1A (coronin 1A)
- CYP51A1 (cytochrome P450 family 51 subfamily A member 1)
- DAP (death associated protein)
- DDX49 (DEAD-box helicase 49)
- DENR (density regulated re-initiation and release factor)
- DICER1 (dicer 1, ribonuclease III)
- DMWD (DM1 locus, WD repeat containing)
- DPP6 (dipeptidyl peptidase like 6)
- EGFR (epidermal growth factor receptor)
- EHMT1 (euchromatic histone lysine methyltransferase 1)
- EIF2B1 (eukaryotic translation initiation factor 2B subunit alpha)
- EPOR (erythropoietin receptor)
- ETFDH (electron transfer flavoprotein dehydrogenase)
- FASTKD1 (FASTK mitochondrial RNA regulator 1)
- FGFR2 (fibroblast growth factor receptor 2)
- GMDS (GDP-mannose 4,6-dehydratase)
- H4C4 (H4 clustered histone 4)
- HNRNPH2 (heterogeneous nuclear ribonucleoprotein H2)
- HS3ST1 (heparan sulfate-glucosamine 3-sulfotransferase 1)
- ICAM3 (intercellular adhesion molecule 3)
- IDH2 (isocitrate dehydrogenase (NADP(+)) 2)
- KCNA10 (potassium voltage-gated channel subfamily A member 10)
- KCNA2 (potassium voltage-gated channel subfamily A member 2)
- KIF14 (kinesin family member 14)
- LINC00652 (long independently transcribed non-coding RNA 652)
- LPGAT1 (lysophosphatidylglycerol acyltransferase 1)
- LYRM1 (LYR motif containing 1)
- MIS18A (MIS18 kinetochore protein A)
- MRPL19 (mitochondrial ribosomal protein L19)
- MYL9 (myosin light chain 9)
- NALF2 (NALCN channel auxiliary factor 2)
- NPAS1 (neuronal PAS domain protein 1)
- NPC1 (NPC intracellular cholesterol transporter 1)
- NQO2 (N-ribosyldihydronicotinamide:quinone dehydrogenase 2)
- PKLR (pyruvate kinase L/R)
- PMAIP1 (phorbol-12-myristate-13-acetate-induced protein 1)
- PSME2 (proteasome activator subunit 2)
- PSMG1 (proteasome assembly chaperone 1)
- RXYLT1 (ribitol xylosyltransferase 1)
- SESN1 (sestrin 1)
- SLC14A2 (solute carrier family 14 member 2)
- SMNDC1 (survival motor neuron domain containing 1)
- STAT5B (signal transducer and activator of transcription 5B)
- TSPAN4 (tetraspanin 4)
- WNT6 (Wnt family member 6)

Gene list: CPC006 VCAP 6H-l-690,488-10.0
